Gene list: CPC006 NCIH596 6H-emetine dihydrochloride hydrate (74)-0.63
Species: Homo sapiens
Database: Enrichr library LINCS L1000 Chem Pert
Set type: genes differentially expressed after treatment with a drug or compound
Resource: https://clue.io/

Up-regulated or higher (109):
- ADAM11 (ADAM metallopeptidase domain 11)
- ADGRB1 (adhesion G protein-coupled receptor B1)
- AKR1B1 (aldo-keto reductase family 1 member B)
- ALDH7A1 (aldehyde dehydrogenase 7 family member A1)
- AMDHD2 (amidohydrolase domain containing 2)
- ANGPTL2 (angiopoietin like 2)
- APOF (apolipoprotein F)
- AQP1 (aquaporin 1 (Colton blood group))
- ARHGAP28 (Rho GTPase activating protein 28)
- ASIC2 (acid sensing ion channel subunit 2)
- ASMT (acetylserotonin O-methyltransferase)
- ATG12 (autophagy related 12)
- ATP11A (ATPase phospholipid transporting 11A)
- ATP2B1 (ATPase plasma membrane Ca2+ transporting 1)
- ATP5F1D (ATP synthase F1 subunit delta)
- ATP6V0E2 (ATPase H+ transporting V0 subunit e2)
- ATPAF2 (ATP synthase mitochondrial F1 complex assembly factor 2)
- BAHD1 (bromo adjacent homology domain containing 1)
- BAP1 (BRCA1 associated deubiquitinase 1)
- BIN1 (bridging integrator 1)
- BIRC7 (baculoviral IAP repeat containing 7)
- BLVRB (biliverdin reductase B)
- C11orf71 (chromosome 11 open reading frame 71)
- CAB39 (calcium binding protein 39)
- CACNG4 (calcium voltage-gated channel auxiliary subunit gamma 4)
- CACNG5 (calcium voltage-gated channel auxiliary subunit gamma 5)
- CAPN10 (calpain 10)
- CASC3 (CASC3 exon junction complex subunit)
- CAT (catalase)
- CCDC59 (coiled-coil domain containing 59)
- CCND2 (cyclin D2)
- CCR9 (C-C motif chemokine receptor 9)
- CDK11A (cyclin dependent kinase 11A)
- CENPS (centromere protein S)
- CEP131 (centrosomal protein 131)
- CERS4 (ceramide synthase 4)
- CHD7 (chromodomain helicase DNA binding protein 7)
- CHD8 (chromodomain helicase DNA binding protein 8)
- CSN1S1 (casein alpha s1)
- CYP3A7 (cytochrome P450 family 3 subfamily A member 7)
- DKK3 (dickkopf Wnt signaling pathway inhibitor 3)
- DTNA (dystrobrevin alpha)
- EDNRB (endothelin receptor type B)
- EFHD1 (EF-hand domain family member D1)
- EI24 (EI24 autophagy associated transmembrane protein)
- ELAC2 (elaC ribonuclease Z 2)
- FGA (fibrinogen alpha chain)
- FGF5 (fibroblast growth factor 5)
- FGFR4 (fibroblast growth factor receptor 4)
- FKBP4 (FKBP prolyl isomerase 4)
- FTSJ1 (FtsJ RNA 2'-O-methyltransferase 1)
- GABRA2 (gamma-aminobutyric acid type A receptor subunit alpha2)
- GABRB3 (gamma-aminobutyric acid type A receptor subunit beta3)
- GCAT (glycine C-acetyltransferase)
- GINS2 (GINS complex subunit 2)
- GNL3L (G protein nucleolar 3 like)
- GUCA1A (guanylate cyclase activator 1A)
- GZMA (granzyme A)
- HAVCR1 (hepatitis A virus cellular receptor 1)
- HCFC2 (host cell factor C2)
- HCG4B (HLA complex group 4B)
- HDAC6 (histone deacetylase 6)
- HEMK1 (HemK methyltransferase 1, mitochondrial release factors N(5)-glutamine)
- HNF4G (hepatocyte nuclear factor 4 gamma)
- HOMER2 (homer scaffold protein 2)
- HSPA8 (heat shock protein family A (Hsp70) member 8)
- IDS (iduronate 2-sulfatase)
- ITGB1 (integrin subunit beta 1)
- JPT2 (Jupiter microtubule associated homolog 2)
- KDM3A (lysine demethylase 3A)
- KIF5C (kinesin family member 5C)
- KLHDC8A (kelch domain containing 8A)
- KRT10 (keratin 10)
- LAMB4 (laminin subunit beta 4)
- LPGAT1 (lysophosphatidylglycerol acyltransferase 1)
- MAP7D3 (MAP7 domain containing 3)
- MATR3 (matrin 3)
- MTCL1 (microtubule crosslinking factor 1)
- MTERF3 (mitochondrial transcription termination factor 3)
- NABP1 (nucleic acid binding protein 1)
- NALF2 (NALCN channel auxiliary factor 2)
- NPC1 (NPC intracellular cholesterol transporter 1)
- NUBP2 (NUBP iron-sulfur cluster assembly factor 2, cytosolic)
- NUDT7 (nudix hydrolase 7)
- P4HTM (prolyl 4-hydroxylase, transmembrane)
- PAN2 (poly(A) specific ribonuclease subunit PAN2)
- PGM5 (phosphoglucomutase 5)
- PHKB (phosphorylase kinase regulatory subunit beta)
- PLEKHH3 (pleckstrin homology, MyTH4 and FERM domain containing H3)
- PPIL2 (peptidylprolyl isomerase like 2)
- PRCP (prolylcarboxypeptidase)
- PRKAR1B (protein kinase cAMP-dependent type I regulatory subunit beta)
- PTPRF (protein tyrosine phosphatase receptor type F)
- PYGL (glycogen phosphorylase L)
- RAD50 (RAD50 double strand break repair protein)
- RNF167 (ring finger protein 167)
- SH3BP5 (SH3 domain binding protein 5)
- SLC26A1 (solute carrier family 26 member 1)
- SMNDC1 (survival motor neuron domain containing 1)
- SYK (spleen associated tyrosine kinase)
- TMCO1 (transmembrane and coiled-coil domains 1)
- TMT1A (thiol methyltransferase 1A)
- TNFRSF4 (TNF receptor superfamily member 4)
- TRIM23 (tripartite motif containing 23)
- UBQLN2 (ubiquilin 2)
- ZKSCAN5 (zinc finger with KRAB and SCAN domains 5)
- ZNF821 (zinc finger protein 821)
- ZNF83 (zinc finger protein 83)
- ZNF862 (zinc finger protein 862)

Down-regulated or lower (103):
- ABCE1 (ATP binding cassette subfamily E member 1)
- ADARB1 (adenosine deaminase RNA specific B1)
- ADCK2 (aarF domain containing kinase 2)
- ALDH6A1 (aldehyde dehydrogenase 6 family member A1)
- AMOT (angiomotin)
- APEH (acylaminoacyl-peptide hydrolase)
- APOC4 (apolipoprotein C4)
- ARPC2 (actin related protein 2/3 complex subunit 2)
- ASAP3 (ArfGAP with SH3 domain, ankyrin repeat and PH domain 3)
- ASGR2 (asialoglycoprotein receptor 2)
- BABAM2 (BRISC and BRCA1 A complex member 2)
- BACE2 (beta-secretase 2)
- BDH1 (3-hydroxybutyrate dehydrogenase 1)
- BICD2 (BICD cargo adaptor 2)
- BIRC5 (baculoviral IAP repeat containing 5)
- BMP1 (bone morphogenetic protein 1)
- BRCA2 (BRCA2 DNA repair associated)
- BZW1 (basic leucine zipper and W2 domains 1)
- C6orf120 (chromosome 6 open reading frame 120)
- CASP1 (caspase 1)
- CBLL1 (Cbl proto-oncogene like 1)
- CD163 (CD163 molecule)
- CD164 (CD164 molecule)
- CD81 (CD81 molecule)
- CENPC (centromere protein C)
- CLCN3 (Cl-/H+ antiporter 3)
- CNOT3 (CCR4-NOT transcription complex subunit 3)
- CNOT8 (CCR4-NOT transcription complex subunit 8)
- COMT (catechol-O-methyltransferase)
- COPB2 (coat protein complex I subunit beta 2)
- COPE (coat protein complex I subunit epsilon)
- CORO1A (coronin 1A)
- COX7A2 (cytochrome c oxidase subunit 7A2)
- COX7B (cytochrome c oxidase subunit 7B)
- CRY2 (cryptochrome circadian regulator 2)
- CRYGC (crystallin gamma C)
- CSF2RA (colony stimulating factor 2 receptor subunit alpha)
- CSNK2A1 (casein kinase 2 alpha 1)
- CSPG4 (chondroitin sulfate proteoglycan 4)
- DBR1 (debranching RNA lariats 1)
- DICER1 (dicer 1, ribonuclease III)
- DLEC1 (DLEC1 cilia and flagella associated protein)
- DPT (dermatopontin)
- DTL (denticleless E3 ubiquitin protein ligase adapter)
- EID1 (EP300 interacting inhibitor of differentiation 1)
- EML3 (EMAP like 3)
- ERG28 (ergosterol biosynthesis 28 homolog)
- FAM135A (family with sequence similarity 135 member A)
- FAM182B (family with sequence similarity 182 member B)
- FBXL6 (F-box and leucine rich repeat protein 6)
- FKBP1A (FKBP prolyl isomerase 1A)
- GFPT1 (glutamine--fructose-6-phosphate transaminase 1)
- GINS3 (GINS complex subunit 3)
- GNB1 (G protein subunit beta 1)
- GULP1 (GULP PTB domain containing engulfment adaptor 1)
- H2BC8 (H2B clustered histone 8)
- HFE (homeostatic iron regulator)
- HMOX1 (heme oxygenase 1)
- HOXB8 (homeobox B8)
- HSPH1 (heat shock protein family H (Hsp110) member 1)
- IDH2 (isocitrate dehydrogenase (NADP(+)) 2)
- IDH3G (isocitrate dehydrogenase (NAD(+)) 3 non-catalytic subunit gamma)
- IER3IP1 (immediate early response 3 interacting protein 1)
- IGF2R (insulin like growth factor 2 receptor)
- IGFALS (insulin like growth factor binding protein acid labile subunit)
- IGFBP1 (insulin like growth factor binding protein 1)
- IGHM (immunoglobulin heavy constant mu)
- IL16 (interleukin 16)
- IL22RA1 (interleukin 22 receptor subunit alpha 1)
- IPO7 (importin 7)
- ISL1 (ISL LIM homeobox 1)
- ITGA2B (integrin subunit alpha 2b)
- ITGB3 (integrin subunit beta 3)
- KCNJ12 (potassium inwardly rectifying channel subfamily J member 12)
- KIF18B (kinesin family member 18B)
- KIFC3 (kinesin family member C3)
- LDAH (lipid droplet associated hydrolase)
- MAP2K2 (mitogen-activated protein kinase kinase 2)
- MELK (maternal embryonic leucine zipper kinase)
- NAV2 (neuron navigator 2)
- NCR3 (natural cytotoxicity triggering receptor 3)
- NPEPL1 (aminopeptidase like 1)
- NR0B1 (nuclear receptor subfamily 0 group B member 1)
- OLFML2B (olfactomedin like 2B)
- PCCB (propionyl-CoA carboxylase subunit beta)
- PHC1 (polyhomeotic homolog 1)
- PKLR (pyruvate kinase L/R)
- PTK2B (protein tyrosine kinase 2 beta)
- PTPN21 (protein tyrosine phosphatase non-receptor type 21)
- RAB27A (RAB27A, member RAS oncogene family)
- RAP1GAP (RAP1 GTPase activating protein)
- REEP4 (receptor accessory protein 4)
- RFC5 (replication factor C subunit 5)
- RPA1 (replication protein A1)
- RPS16 (ribosomal protein S16)
- RREB1 (ras responsive element binding protein 1)
- TMEM258 (transmembrane protein 258)
- TMEM267 (transmembrane protein 267)
- TRAP1 (TNF receptor associated protein 1)
- USP22 (ubiquitin specific peptidase 22)
- ZNF586 (zinc finger protein 586)
- ZNF783 (zinc finger protein 783)
- ZNHIT2 (zinc finger HIT-type containing 2)
